Organism: Homo sapiens
Source: Harmonizome dataset CM4AI KOLF21J CRISPRi Gene Perturbation Atlas
Set type: gene perturbation
Association: gene-gene perturbation associations by differential expression of gene A following perturbation of gene B
Measurement: gene expression by RNA-seq

Increased expression (271):
SIX2, NDST4, PCDHB6, SOX14, EPB42, OR2AG1, CDKN2B, PAX5, APOA2, PLCH2, SIGLEC7, ASB12, OR1A1, TRIM10, TMEM176B, TMPRSS11A, FAM187B, HMGCLL1, MYBPHL, MYO7B, PARP3, MAP3K7CL, MS4A4A, OR52H1, NPPC,
GNLY, RSPO1, ADGB, TECTB, DDX53, FGF9, CCDC87, PODN, SNAI2, NRSN1, RHOJ, RBP3, CD22, TMEM52B, OR6J1, SPAG6, NMUR2, TNFRSF4, TMEM71, RLN3, C8orf74, GNG13, GNRHR, TBATA, TSHZ1,
CPLX1, C2orf78, GSTT2, DBH, PLVAP, SPMIP7, STING1, H2BC1, EIF2S3B, KY, ZAR1, GPR33, PNLIPRP3, MYH8, VN1R2, SIM1, KRT86, STYXL2, ANKRD40CL, PLPP4, DRC5, SPATA31F1, RPS21-DT, H3-7, SMIM35,
OR52P1, TMEM225B, H2AC1, TMEM273, DUSP29, DIPK1C, SMLR1, FOXC2, SIM2, OR2AT4, AMHR2, MAG, ITK, ARL5C, PTPRQ, RAB44, ATP13A5, FRMD7, HBA2, UBL4B, SLC9A2, C1QTNF8, OR52E5, ARMCX5-GPRASP2, GATA6,
FOXD4L5, FRK, TAS1R2, TARM1, OPN5, GTSF1, CELA2A, PIWIL1, GPR4, GP1BB, PTGIR, NOX3, SMIM23, TPSG1, TBC1D10C, CALHM1, HPX, IL36R, FIBIN, GCOM1, QNG1, FATE1, TFAP2A, A3GALT2, FNDC9,
KCNK4, SYPL2, C2CD4A, GPR12, EHF, UBQLNL, MUC17, DSC1, FAM90A11, ROS1, GPR149, MGP, LAMB4, FKBP1C, CSHL1, SMPD3, TEX26, PHACTR3, LOXHD1, PFN4, LYPD5, HOPX, MLIP, C20orf144, KLK3,
FGR, PIP, TPPP3, SCNN1B, AGAP2, SLC36A3, MORC1, SERPINC1, HTR4, ABCA13, CIB3, SLC28A1, DUOXA1, NUTM2B, ECM1, CACNA2D4, CD8B, SERPINA11, ADGRF5, TBC1D26, ASCL2, STAB1, KIR3DL2, CIDEA, KRT17,
SHISA3, TGM3, NBPF8, HTR1E, ALLC, STPG4, CHML, DNAI4, TRPC1, C22orf15, RTCA, TMEM100, ACP4, NUAK1, NTRK2, SERINC5, WDR46, DDX3X, CASKIN1, TRNT1, SEMA3D, GTF2H2, TWF1, FLT3LG, PLCZ1,
FAM107A, IDI2, NLRC4, CCDC152, S100A2, CYP27B1, CENPQ, ASNS, TRIM37, COPA, DGCR8, KALRN, ZNF653, SAMD13, ZNF148, ODF2L, TMEM232, ZCWPW2, TMEM69, ZNF281, NFIX, TRAF3IP3, LRRC8C-DT, PRSS53, FMN1,
MSH3, ENPP4, PACRG, CRISPLD1, HNRNPL, ATP2B2, ARHGEF9, ATP5MGL, MORN5, WWTR1, KLHDC4, CDA, LEPR, FNBP1, ARL6IP1, CAMK4, PRH1, LRPPRC, TSEN34, VPS36, OAZ1, EPHB4, TRIM22, ZNF675, NAP1L5,
CEP63, PLEKHO2, SPART, NOP2, MYCT1, AP1G1, MAPK8, NFKB1, SERINC3, TNNC2, REST, DNASE1, CHSY3, EPB41L4B, TTC9, PRKG2, PYROXD2, GTF3C4, PARL, NOAZFP, BZW2

Decreased expression (131):
- KCNJ8 (potassium inwardly rectifying channel subfamily J member 8)
- P2RY8 (P2Y receptor family member 8)
- S100Z (S100 calcium binding protein Z)
- DDX43 (DEAD-box helicase 43)
- JSRP1 (junctional sarcoplasmic reticulum protein 1)
- MIEF2 (mitochondrial elongation factor 2)
- AGA-DT (AGA divergent transcript)
- TREH (trehalase)
- CLEC6A (C-type lectin domain containing 6A)
- GJA4 (gap junction protein alpha 4)
- S100A14 (S100 calcium binding protein A14)
- PGM5 (phosphoglucomutase 5)
- SLC16A11 (solute carrier family 16 member 11)
- TSKS (testis specific serine kinase substrate)
- CLPSL1 (colipase like 1)
- HHIPL2 (HHIP like 2)
- HCRTR1 (hypocretin receptor 1)
- SPINK2 (serine peptidase inhibitor Kazal type 2)
- ADGRE3 (adhesion G protein-coupled receptor E3)
- ENTPD3 (ectonucleoside triphosphate diphosphohydrolase 3)
- CER1 (cerberus 1, DAN family BMP antagonist)
- CSF1R (colony stimulating factor 1 receptor)
- CSDC2 (cold shock domain containing C2)
- SMIM41 (small integral membrane protein 41)
- AMN (amnion associated transmembrane protein)
- RASL11A (RAS like family 11 member A)
- ALDOB (aldolase, fructose-bisphosphate B)
- CD70 (CD70 molecule)
- VWA7 (von Willebrand factor A domain containing 7)
- FMO2 (flavin containing dimethylaniline monoxygenase 2)
- SLC49A3 (solute carrier family 49 member 3)
- RHOU (ras homolog family member U)
- CRYZL2P-SEC16B (CRYZL2P-SEC16B readthrough)
- GSTM3 (glutathione S-transferase mu 3)
- RPL18 (ribosomal protein L18)
- CUL4B (cullin 4B)
- CMSS1 (cms1 ribosomal small subunit homolog)
- ANKRD49 (ankyrin repeat domain 49)
- KLF9 (KLF transcription factor 9)
- MYH2 (myosin heavy chain 2)
- HIGD1A (HIG1 hypoxia inducible domain family member 1A)
- PLCL1 (phospholipase C like 1 (inactive))
- NECAB2 (N-terminal EF-hand calcium binding protein 2)
- RPL29 (ribosomal protein L29)
- NADK2 (NAD kinase 2, mitochondrial)
- AIF1L (allograft inflammatory factor 1 like)
- SLC17A5 (solute carrier family 17 member 5)
- LRRC34 (leucine rich repeat containing 34)
- HEATR5B (HEAT repeat containing 5B)
- DNAJC11 (DnaJ heat shock protein family (Hsp40) member C11)
- SPATC1L (spermatogenesis and centriole associated 1 like)
- TPM1 (tropomyosin 1)
- C5orf47 (chromosome 5 open reading frame 47)
- PCDH17 (protocadherin 17)
- TINF2 (TERF1 interacting nuclear factor 2)
- ARMCX2 (armadillo repeat containing X-linked 2)
- ADORA1 (adenosine A1 receptor)
- CUBN (cubilin)
- SHLD3 (shieldin complex subunit 3)
- GRIN2C (glutamate ionotropic receptor NMDA type subunit 2C)
- ADK (adenosine kinase)
- NME8 (NME/NM23 family member 8)
- APBB3 (amyloid beta precursor protein binding family B member 3)
- LDHD (lactate dehydrogenase D)
- VCP (valosin containing protein)
- C5 (complement C5)
- CFAP210 (cilia and flagella associated protein 210)
- PRXL2C (peroxiredoxin like 2C)
- CALN1 (calneuron 1)
- PRR14L (proline rich 14 like)
- RASGRF2 (Ras protein specific guanine nucleotide releasing factor 2)
- AFAP1 (actin filament associated protein 1)
- ANKRD16 (ankyrin repeat domain 16)
- IKZF4 (IKAROS family zinc finger 4)
- DHX37 (DEAH-box helicase 37)
- CCDC172 (coiled-coil domain containing 172)
- TPH2 (tryptophan hydroxylase 2)
- GHDC (GH3 domain containing)
- RAP1GDS1 (Rap1 GTPase-GDP dissociation stimulator 1)
- ZNF805 (zinc finger protein 805)
- C1orf87 (chromosome 1 open reading frame 87)
- ACAN (aggrecan)
- TRAPPC10 (trafficking protein particle complex subunit 10)
- CALY (calcyon neuron specific vesicular protein)
- TDRD1 (tudor domain containing 1)
- ANKRD28 (ankyrin repeat domain 28)
- VAT1L (vesicle amine transport 1 like)
- ADAP1 (ArfGAP with dual PH domains 1)
- F11 (coagulation factor XI)
- CENPN (centromere protein N)
- TBC1D13 (TBC1 domain family member 13)
- NOMO1 (NODAL modulator 1)
- HPCA (hippocalcin)
- PCED1B (PC-esterase domain containing 1B)
- PHB2 (prohibitin 2)
- PTPN23 (protein tyrosine phosphatase non-receptor type 23)
- GLI3 (GLI family zinc finger 3)
- HCFC1R1 (host cell factor C1 regulator 1)
- MAP2K3 (mitogen-activated protein kinase kinase 3)
- VWDE (von Willebrand factor D and EGF domains)
- P3H4 (prolyl 3-hydroxylase family member 4 (inactive))
- PFKP (phosphofructokinase, platelet)
- ZNF439 (zinc finger protein 439)
- GGCT (gamma-glutamylcyclotransferase)
- MYT1L (myelin transcription factor 1 like)
- VMA21 (vacuolar ATPase assembly factor VMA21)
- CADM3 (cell adhesion molecule 3)
- PPP1R14B (protein phosphatase 1 regulatory inhibitor subunit 14B)
- PCDHGA8 (protocadherin gamma subfamily A, 8)
- MRPL3 (mitochondrial ribosomal protein L3)
- MAD2L1BP (MAD2L1 binding protein)
- ANAPC10 (anaphase promoting complex subunit 10)
- SELENOF (selenoprotein F)
- PRELID3B (PRELI domain containing 3B)
- HAGH (hydroxyacylglutathione hydrolase)
- LIG3 (DNA ligase 3)
- MFSD2B (MFSD2 lysolipid transporter B, sphingolipid)
- STX10 (syntaxin 10)
- PROM2 (prominin 2)
- TMEM9B (TMEM9 domain family member B)
- HEPH (hephaestin)
- ATPAF2 (ATP synthase mitochondrial F1 complex assembly factor 2)
- MTMR7 (myotubularin related protein 7)
- ZNF333 (zinc finger protein 333)
- PPP1CC (protein phosphatase 1 catalytic subunit gamma)
- ZNF621 (zinc finger protein 621)
- AASDH (aminoadipate-semialdehyde dehydrogenase)
- FTH1 (ferritin heavy chain 1)
- HIF3A (hypoxia inducible factor 3 subunit alpha)
- OVOL2 (ovo like zinc finger 2)
- ANKLE1 (ankyrin repeat and LEM domain containing 1)

Gene list: MLKL
mixed lineage kinase domain-like.  (NCBI Entrez Gene Database, 197259)
